Set: Dinaciclib_HS-578T
Species: Homo sapiens
Database: Harmonizome dataset Tahoe Therapeutics Tahoe 100M Perturbation Atlas
Description: Dinaciclib perturbation in HS-578T cell line (Tahoe Therapeutics)
Set type: drug perturbation
Association: gene-drug perturbation associations by differential expression of gene following drug perturbation
Measurement: gene expression by RNA-seq

Increased expression (100):
SPARC, HSP90AA1, MYH9, PABPC1, CALD1, IER3, YBX1, RPS6, EGR1, FLNA, ZC3H3, POTEF, TPM2, FTH1, HNRNPA2B1, IER2, THBS1, DSTN, COL1A1, YWHAZ, RPL19, HSP90AB1, TMSB4X, RPS8, FN1,
EEF2, PTMA, RPL12, RPL11, POSTN, THY1, CACNG2, CSDE1, NPM1, RPS12, BHLHE40, CALR, ALCAM, VPS72, RPLP1, RPS19, RPS2, FTL, HSPD1, CCDC80, CALM2, RPL37A, RPL8, EIF4G2, UQCRB,
RPL7, RPS3, CALU, COL4A1, NUCKS1, MAP1B, TEX14, PRKDC, RPLP2, COL6A1, RANBP1, HNRNPH1, CDH2, LAMB1, RPS4X, CROCC, SERBP1, RPS20, TPM1, HMGN2, MYL9, TPM4, XRCC6, KRT18, RPL5,
S100A9, CCT5, ARC, RPS17, OAZ1, PFN1, RPL36, IL6ST, HNRNPA1, ATP5F1E, PSMA7, HNRNPU, YWHAB, RPL32, SET, RPS27A, RNASEH2A, CAV1, FSTL1, RPL35A, PERP, RPLP0, EIF5AL1, RPS11, RPL26

Decreased expression (100):
- IGFBP3 (insulin like growth factor binding protein 3)
- NDRG1 (N-myc downstream regulated 1)
- TRIO (trio Rho guanine nucleotide exchange factor)
- EXT1 (exostosin glycosyltransferase 1)
- FNDC3B (fibronectin type III domain containing 3B)
- CDH13 (cadherin 13)
- PSD3 (pleckstrin and Sec7 domain containing 3)
- SERPINE1 (serpin family E member 1)
- GBE1 (1,4-alpha-glucan branching enzyme 1)
- HSPA5 (heat shock protein family A (Hsp70) member 5)
- ZBTB20 (zinc finger and BTB domain containing 20)
- PLOD2 (procollagen-lysine,2-oxoglutarate 5-dioxygenase 2)
- PDE10A (phosphodiesterase 10A)
- PTK2 (protein tyrosine kinase 2)
- LOXL2 (lysyl oxidase like 2)
- TIMP3 (TIMP metallopeptidase inhibitor 3)
- KCNMA1 (potassium calcium-activated channel subfamily M alpha 1)
- FBN1 (fibrillin 1)
- SPOCK1 (SPARC (osteonectin), cwcv and kazal like domains proteoglycan 1)
- STC1 (stanniocalcin 1)
- HSP90B1 (heat shock protein 90 beta family member 1)
- JARID2 (jumonji and AT-rich interaction domain containing 2)
- VEGFA (vascular endothelial growth factor A)
- COL6A3 (collagen type VI alpha 3 chain)
- DPYD (dihydropyrimidine dehydrogenase)
- SEMA5A (semaphorin 5A)
- LOX (lysyl oxidase)
- NKAIN3 (sodium/potassium transporting ATPase interacting 3)
- CADM1 (cell adhesion molecule 1)
- PRELID2 (PRELI domain containing 2)
- HMGA2 (high mobility group AT-hook 2)
- COL5A1 (collagen type V alpha 1 chain)
- GLIS3 (GLIS family zinc finger 3)
- CD44 (CD44 molecule (IN blood group))
- NAV1 (neuron navigator 1)
- TRPS1 (transcriptional repressor GATA binding 1)
- DLG1 (discs large MAGUK scaffold protein 1)
- NALF1 (NALCN channel auxiliary factor 1)
- ATXN1 (ataxin 1)
- LDHA (lactate dehydrogenase A)
- UBR5 (ubiquitin protein ligase E3 component n-recognin 5)
- AGAP1 (ArfGAP with GTPase domain, ankyrin repeat and PH domain 1)
- RUNX1 (RUNX family transcription factor 1)
- TGFBI (transforming growth factor beta induced)
- ITGA2 (integrin subunit alpha 2)
- DOCK5 (dedicator of cytokinesis 5)
- GAPDH (glyceraldehyde-3-phosphate dehydrogenase)
- EGFR (epidermal growth factor receptor)
- ELL2 (elongation factor for RNA polymerase II 2)
- ATP13A3 (ATPase 13A3)
- ZFAND3 (zinc finger AN1-type containing 3)
- MTSS1 (MTSS I-BAR domain containing 1)
- GOLGB1 (golgin B1)
- SMYD3 (SET and MYND domain containing 3)
- GOLGA4 (golgin A4)
- ST3GAL1 (ST3 beta-galactoside alpha-2,3-sialyltransferase 1)
- RICTOR (RPTOR independent companion of MTOR complex 2)
- ADAMTS6 (ADAM metallopeptidase with thrombospondin type 1 motif 6)
- ANKRD11 (ankyrin repeat domain 11)
- KMT2C (lysine methyltransferase 2C)
- LTBP1 (latent transforming growth factor beta binding protein 1)
- MMAB (metabolism of cobalamin associated B)
- CXCL8 (C-X-C motif chemokine ligand 8)
- SBF2 (SET binding factor 2)
- ERRFI1 (ERBB receptor feedback inhibitor 1)
- NAV2 (neuron navigator 2)
- RERE (arginine-glutamic acid dipeptide repeats)
- ASAP1 (ArfGAP with SH3 domain, ankyrin repeat and PH domain 1)
- F3 (coagulation factor III, tissue factor)
- SLC39A14 (solute carrier family 39 member 14)
- WWTR1 (WW domain containing transcription regulator 1)
- SLC5A3 (solute carrier family 5 member 3)
- RBMS3 (RNA binding motif single stranded interacting protein 3)
- GRB10 (growth factor receptor bound protein 10)
- ZNF292 (zinc finger protein 292)
- VPS13B (vacuolar protein sorting 13 homolog B)
- LPP (LIM domain containing preferred translocation partner in lipoma)
- FMNL2 (formin like 2)
- MAP4 (microtubule associated protein 4)
- LIMS1 (LIM zinc finger domain containing 1)
- RABGEF1 (RAB guanine nucleotide exchange factor 1)
- OSMR (oncostatin M receptor)
- ZCCHC7 (zinc finger CCHC-type containing 7)
- EFNA5 (ephrin A5)
- UBE2E2 (ubiquitin conjugating enzyme E2 E2)
- BNIP3L (BCL2 interacting protein 3 like)
- CAMTA1 (calmodulin binding transcription activator 1)
- TFPI (tissue factor pathway inhibitor)
- PARP14 (poly(ADP-ribose) polymerase family member 14)
- ZSWIM6 (zinc finger SWIM-type containing 6)
- COG5 (component of oligomeric golgi complex 5)
- ITGA5 (integrin subunit alpha 5)
- TTC3 (tetratricopeptide repeat domain 3)
- CMIP (c-Maf inducing protein)
- MAGI2 (membrane associated guanylate kinase, WW and PDZ domain containing 2)
- TMEM165 (transmembrane protein 165)
- RAB2A (RAB2A, member RAS oncogene family)
- MAML2 (mastermind like transcriptional coactivator 2)
- KLF7 (KLF transcription factor 7)
- TM4SF1 (transmembrane 4 L six family member 1)
